BRD-K69840642_HDAC6 inhibitor ISOX_AGS_6.0_h_10.0_um
Homo sapiens, Harmonizome dataset LINCS L1000 CMAP Signatures of Differentially Expressed Genes for Small Molecules

Set type: small molecule perturbation
Association: gene-small molecule associations by differential expression of gene following small molecule perturbation
Measurement: gene expression by L1000 assay

Increased expression (136):
1060P11.3 ABAT ABCG2 ADD3 AHCYL1 AKAP12 AKR1B10 AKR7A3 ALDOB ALDOC AQP1 ARHGAP29 ASNS ATF3 ATP10A AZGP1 BNIP3L CA2 CAP1 CCDC28A CCN2 CCNG2 CD200 CD24 CEMIP
CETN2 CHI3L1 CLDN10 CLDN3 COL11A1 COMP CRLF1 CYFIP2 DHCR7 DNAJC6 DUSP5 DYRK3 EAF2 EFHD1 ENPP1 FAM107A FBLN5 FDFT1 G6PD GADD45B GATM GLRX GNAI2 GOT1 GPX3
GSN H1-0 HERPUD1 HK1 HLA-DQA1 HLA-DQB1 HSP90B1 HSPA1A IDI1 IFI27 IFI6 IFIT1 IGFBP5 INHBA INSIG1 IQGAP1 ISG15 ITM2A KIF5C LGALS1 MAMLD1 MAN1A1 MAP1LC3B MAP7 MEF2C
METRN MLF1 MSMO1 MT1E MT1F MT1X MUC2 MYBL1 NPC1 NPR3 NR4A3 NT5E OAT OLFM4 PCK1 PDE6D PEG10 PLA2G15 PLAT PRAF2 PRSS2 PRSS3 PSENEN PTGDS PTGER4
RAD9A RAP1GAP RBP1 RCAN1 RECK REG1B REG3A RGS16 RGS2 RND1 RPS6KA2 RSRP1 SERPINA5 SKAP2 SKIC8 SLC1A1 SORL1 SOX9 SRC SRGN SST STXBP1 TACC1 TBPL1 THBS2
TIMP3 TMSB15A TSPAN7 TUBA1A TUBB2A TUFT1 VNN1 WDR47 WIPI1 ZC2HC1A ZNF331

Decreased expression (88):
- AKAP8 (A-kinase anchoring protein 8)
- ANP32B (acidic nuclear phosphoprotein 32 family member B)
- AQP3 (aquaporin 3 (Gill blood group))
- ARID1A (AT-rich interaction domain 1A)
- ATF5 (activating transcription factor 5)
- BEX1 (brain expressed X-linked 1)
- BEX3 (brain expressed X-linked 3)
- CAD (carbamoyl-phosphate synthetase 2, aspartate transcarbamylase, and dihydroorotase)
- CAPN2 (calpain 2)
- CCND2 (cyclin D2)
- CELF2 (CUGBP Elav-like family member 2)
- CKAP4 (cytoskeleton associated protein 4)
- COA3 (cytochrome c oxidase assembly factor 3)
- CXCL14 (C-X-C motif chemokine ligand 14)
- DCTD (dCMP deaminase)
- DENND2D (DENN domain containing 2D)
- DKK1 (dickkopf Wnt signaling pathway inhibitor 1)
- EIF5 (eukaryotic translation initiation factor 5)
- EIF5A (eukaryotic translation initiation factor 5A)
- EMP3 (epithelial membrane protein 3 (MAM blood group))
- FERMT1 (FERM domain containing kindlin 1)
- FOSL1 (FOS like 1, AP-1 transcription factor subunit)
- GOSR1 (golgi SNAP receptor complex member 1)
- GSAP (gamma-secretase activating protein)
- HACD1 (3-hydroxyacyl-CoA dehydratase 1)
- HNRNPH1 (heterogeneous nuclear ribonucleoprotein H1)
- ID1 (inhibitor of DNA binding 1)
- IGF2BP3 (insulin like growth factor 2 mRNA binding protein 3)
- IRAK1 (interleukin 1 receptor associated kinase 1)
- JADE2 (jade family PHD finger 2)
- KEAP1 (kelch like ECH associated protein 1)
- KPNB1 (karyopherin subunit beta 1)
- KRT14 (keratin 14)
- KRT15 (keratin 15)
- KRT6A (keratin 6A)
- LRRC41 (leucine rich repeat containing 41)
- MAPK13 (mitogen-activated protein kinase 13)
- MICALL1 (MICAL like 1)
- MRPL57 (mitochondrial ribosomal protein L57)
- MRPS18B (mitochondrial ribosomal protein S18B)
- MTA1 (metastasis associated 1)
- NCOR2 (nuclear receptor corepressor 2)
- NSMAF (neutral sphingomyelinase activation associated factor)
- OBSL1 (obscurin like cytoskeletal adaptor 1)
- OGFOD3 (2-oxoglutarate and iron dependent oxygenase domain containing 3)
- PDE4A (phosphodiesterase 4A)
- PDGFA (platelet derived growth factor subunit A)
- PHLDA1 (pleckstrin homology like domain family A member 1)
- PI3 (peptidase inhibitor 3)
- PIP (prolactin induced protein)
- PLBD1 (phospholipase B domain containing 1)
- PLK1 (polo like kinase 1)
- PUDP (pseudouridine 5'-phosphatase)
- RAF1 (Raf-1 proto-oncogene, serine/threonine kinase)
- RCN1 (reticulocalbin 1)
- REPIN1 (replication initiator 1)
- RPL37A (ribosomal protein L37a)
- RPL38 (ribosomal protein L38)
- RPS11 (ribosomal protein S11)
- RREB1 (ras responsive element binding protein 1)
- S100A10 (S100 calcium binding protein A10)
- S100A2 (S100 calcium binding protein A2)
- S100A8 (S100 calcium binding protein A8)
- S100A9 (S100 calcium binding protein A9)
- SCAND1 (SCAN domain containing 1)
- SDC1 (syndecan 1)
- SENP6 (SUMO specific peptidase 6)
- SLC25A6 (solute carrier family 25 member 6)
- SNRPE (small nuclear ribonucleoprotein polypeptide E)
- SOCS2 (suppressor of cytokine signaling 2)
- SPR (sepiapterin reductase)
- SPRR1B (small proline rich protein 1B)
- SPRY2 (sprouty RTK signaling antagonist 2)
- SUV39H1 (SUV39H1 histone lysine methyltransferase)
- SYNCRIP (synaptotagmin binding cytoplasmic RNA interacting protein)
- TCERG1 (transcription elongation regulator 1)
- TLCD3A (TLC domain containing 3A)
- TLK2 (tousled like kinase 2)
- TMEM109 (transmembrane protein 109)
- TNNC1 (troponin C1, slow skeletal and cardiac type)
- TRIM29 (tripartite motif containing 29)
- TSPAN8 (tetraspanin 8)
- UBE2E3 (ubiquitin conjugating enzyme E2 E3)
- USP22 (ubiquitin specific peptidase 22)
- YBX3 (Y-box binding protein 3)
- YWHAE (tyrosine 3-monooxygenase/tryptophan 5-monooxygenase activation protein epsilon)
- ZC3H4 (zinc finger CCCH-type containing 4)
- ZNF512B (zinc finger protein 512B)
